CDKL4 knockdown 96h A549
Homo sapiens, Enrichr library L1000 Kinase and GPCR Perturbations

Set type: genes differentially expressed after knockdown, knockout, mutation or overexpression of the named gene
Resource: https://clue.io/

Up-regulated or higher (300):
ACKR4, ACOX3, ACSL6, ACSS3, ADAM23, ADRA1B, AFAP1, AFF2, AGBL3, AGPS, AKIRIN2-AS1, ANKRD36BP2, AP4E1, ARHGEF15, ASTN1, ATG12, AVPR1B, BMX, BTN2A3P, C14ORF56, C8orf44, CA14, CACNA1G, CATR1, CBX8,
CCDC121, CEP162, CFAP68, CHRNB3, CHRNB4, CLCA3P, CMKLR2, CNR2, COXFA4L2, CPQ, CRYBA1, CTIF, CYC1, CYLC1, CYP2J2, DCAF13, DELE1, DELEC1, DHRS7, DIS3, DMC1, DNAH2, DNAJC28, DRICH1, EDA,
EID1, EIF3M, ELAC2, ENOSF1, ERH, EYA3, FAM135A, FAM13C, FAM224A, FERRY3, FGF18, FLJ21369, FOXD3, FOXJ1, FPR3, FUT2, GABRA6, GCKR, GDNF, GFI1B, GIT2, GLP1R, GLRA1, GLRA3, GNAT2,
GON4L, GP6, GPALPP1, GPR135, GPR21, GPR52, GPR65, GPR75, GREB1L, GRIN2D, GRM7, GSC2, GUCY2D, H3C11, HCRTR1, HECW1, HERC4, HEXA-AS1, HFE, HLA-DRB4, HNRNPA3P1, HOXA2, HOXA3, HOXA5, HSD3B1,
ID2B, IFNA10, IFNA16, IFNA21, IFNA7, IFT56, IL12B, IL21, IMPG1, INSL6, INVS, IQCH, ITGB1, KCNA2, KCNJ9, KCTD17, KIR3DX1, KNL1, KRT35, LDHAL6B, LHCGR, LILRP2, LINC00837, LOC100127886, LOC100131298,
LOC51145, LOC81691, LPL, MAF, MAGEB4, MAGEH1, MAGIX, MAML3, MAP1LC3C, MASP2, MC1R, MC5R, MCF2, ME2, METTL22, MGC13053, MGC4859, MIS12, MLNR, MOGAT2, MPL, MRPS18C, MSH4, MTFR1, MTMR7,
MTRF1L, MYH6, MYO7A, MYO7B, MYOZ2, MYT1, N4BP2L2-IT2, NAG18, NIT1, NMBR, NPAP1, NPHP1, NPR3, NPY2R, NRG2, NYNRIN, OR10C1, OR12D3, OR2F2, OR2J2, OR2S2, OR2W1, OR6A2, PARPBP, PAX1,
PCBD1, PCDH11X, PCDH11Y, PCDHB17P, PCDHGA11, PCNA, PDE4C, PDE6C, PDHA1, PKD2, PKD2L2, PODNL1, PPARGC1A, PPEF2, PPY2P, PRKAG2, PRO2012, PRPH2, PRY, PSG11, PSMA2, PSMA5, PTH, PTPRJ, QTMAN,
RAB9BP1, RAPGEF3, RARS1, RARS2, RASGRP2, RAVER2, RBMY2FP, RFX3, RNF185, RNF8, RPL13, RPL5, RPL7, RPL9, RPS14, RPS14P3, RPS24, RPS3A, RUNX1, SCAI, SCAPER, SCARB1, SCN7A, SEC24D, SELENOP,
SERPINB3, SIGLEC6, SLC25A30, SLC4A10, SLC4A5, SLC5A12, SLC6A5, SLC7A4, SMIM2, SNX7, SP140L, SPICE1, SPTBN5, SPTLC3, SUCLG1, SYCE1L, TAAR5, TAF11, TAGLN2, TAL1, TAS2R14, TBC1D29P, TBC1D30, TBX5, TEX13B,
TEX15, TGFB2, THAP9, TIMM17A, TJP3, TM2D1, TMEM254, TNFAIP1, TNFRSF11A, TNFRSF4, TRIM10, TRIM27, TRIO, TRMT44, TSPAN2, TSPAN32, TTTY2, TUB, TUBA3D, TXN2, UBE2I, ULBP1, ULK4, UROD, UTS2,
VENTX, VPS8, WNT1, XYLB, ZC3H7B, ZFHX2, ZFYVE16, ZKSCAN7, ZNF205-AS1, ZNF214, ZNF221, ZNF223, ZNF268, ZNF343, ZNF355P, ZNF471, ZNF507, ZNF536, ZNF614, ZNF674, ZNF780B, ZNF783, ZNF81, ZNF839, ZSCAN26

Down-regulated or lower (300):
ABCA7, ABHD17B, ACBD4, ADAM10, ADAM20, ADNP2, AKAP11, AKR1C3, ALDOB, AMBRA1, AMELY, AMIGO2, ANAPC13, ANKRD12, ANP32A, ANXA2P3, ARFGAP2, ARMC8, ARRB1, ASAP3, ATAD3A, ATG4B, ATP1B1, ATP2C2, ATP6V0A4,
ATP8A2, AZI2, B3GNT4, BBS7, BCL2L10, BIK, BLVRA, BORCS8, BPGM, BTK, C11ORF48, C2orf72, C3orf52, CAB39, CACFD1, CADM4, CAND2, CARD10, CARHSP1, CAVIN1, CAVIN3, CBLB, CD44, CDC25B, CDC40,
CDCA8, CDK13, CDK2AP1, CDK5R2, CDK7, CFAP74, CHAF1A, CHST12, CHST3, CLTB, CNNM3, COL18A1, COPS8, COX6A1, CRY2, CRYGC, CSNK1G2, CSTPP1, CTCF, CYP20A1, CYP2B6, CYP2E1, CYREN, DCAF11, DESI1,
DHX32, DKKL1, DNA2, DNAJC13, DOCK1, DOP1B, DUOX1, EBP, EIF3K, ELAPOR1, EPHA1, ESPL1, EXTL3, FAM110D, FAM149B1, FAM168A, FAM169A, FAM53B, FAT1, FBXO42, FBXW4, FGA, FKRP, FOXM1, FUT5,
GDF15, GEM, GFOD3P, GFRA3, GJB3, GLB1L, GLRX, GNAI1, GOLGA2P5, GOLGA4, GOLPH3, GOT2, GPAA1, GPN2, GPX7, GTF3C2, GTF3C4, H2AC4, H2BC10, H2BC11, H4C6, HABP4, HMCES, HMGN5, HNRNPUL2,
HOXB3, HPGD, HTR7P1, ID1, IGFALS, IGHD, IL11RA, IL24, IL36A, IRAK1, ITGA10, KANK3, KAT8, KHDC4, KIAA0040, KIAA1661, KIDINS220, KIF1C, KIF3A, KIF5C, KLK13, KNG1, KRI1, KRT38, KRT76,
LCMT2, LIN7B, LMO1, LOC100507284, LRP1, LTK, MAB21L2, MAFB, MAPKAPK2, MARCO, MBD3, MCM3, MEPCE, MEST, MFAP1, MGAT1, MLEC, MLL4, MOK, MRC2, MTHFR, MTRR, MUC1, MUC8, MVB12B,
MYCN, NANS, NEIL1, NFATC1, NHEJ1, NIN, NIPBL, NPHS1, NPIPA1, NR2F6, NUP50, NVL, OR7E156P, ORMDL2, OTUD7B, P2RX4, P2RY2, PANK3, PDCD4, PDCL, PEX5, PFN2, PHKA1, PIAS1, PIGV,
PIK3CB, PKMYT1, PLK4, PLPP1, PLXNA3, POLB, POLR2L, PPP1R17, PPP2R3B, PROC, PTCD1, PTH1R, PUF60, PXDN, RAD51, RANBP2, RECQL4, REXO4, RFX7, RFXAP, RNPEPL1, RPAP2, RPS28, RSF1, RTN4,
RXYLT1, SCN1B, SEC62, SESN1, SIDT2, SKAP1, SLC22A2, SLC25A40, SLC35A5, SLC35C1, SLC6A13, SLC8B1, SMAD6, SMAGP, SMARCC2, SMG6, SNX16, SOCS3, SPEF1, SPEN, SPG7, SPINK1, SPSB3, SPTBN2, SRBD1,
SSTR1, STK11, STK24, STXBP3, SUGP2, SUPT20H, TACC1, TACC2, TBC1D13, TDRD3, TENT4A, TGS1, TIMM10, TMEM131L, TMEM248, TMEM80, TNFRSF21, TNK1, TOP3A, TPP1, TPRA1, TRAPPC14, TRIB3, TRIM24, TRIM36,
TSC22D4, TTK, TUBG1, TXNRD1, TYMS, UBA7, UBE2D1, UMOD, USP11, UTRN, VPS28, VWA7, WNT10B, WNT2B, YIF1A, ZBED5, ZBTB1, ZBTB48, ZFTRAF1, ZMAT4, ZMYM5, ZNF16, ZNF227, ZNF292, ZNF79
